CRCGN011_HEPG2_24H:H13
Homo sapiens, Harmonizome dataset Carcinogenome Chemical Perturbation Carcinogenicity Signatures

malathion 21.19 um perturbation at 24 h in HEPG2 (Carcinogenome)

Set type: small molecule perturbation
Association: gene-small molecule perturbation associations by differential expression of gene following small molecule perturbation
Measurement: gene expression by L1000 assay

Increased expression (36):
P4HTM, BZW2, TATDN2, CBR3, MOK, GSTZ1, PPARG, EPHA3, CLPX, EPHB2, MAP7, LOC122526780, RXYLT1, UGDH, NUP133, SSBP2, MEST, RELB, GPATCH8, JADE2, CYB561, TXNRD1, EMC3, NFIL3, CYCS,
COG4, CEBPZ, FAIM, DNTTIP2, TPD52L2, CD40, EBAG9, NR1H3, SRPRB, SNX7, LOC102724560

Decreased expression (31):
- CCNB2 (cyclin B2)
- RFC2 (replication factor C subunit 2)
- KDM3A (lysine demethylase 3A)
- TRIB3 (tribbles pseudokinase 3)
- LDHD (lactate dehydrogenase D)
- GDF15 (growth differentiation factor 15)
- MRPS2 (mitochondrial ribosomal protein S2)
- DHRS7 (dehydrogenase/reductase 7)
- GNAS (GNAS complex locus)
- PLEKHJ1 (pleckstrin homology domain containing J1)
- PCNA (proliferating cell nuclear antigen)
- TLCD3A (TLC domain containing 3A)
- DCK (deoxycytidine kinase)
- MAP4K4 (mitogen-activated protein kinase kinase kinase kinase 4)
- HMX1 (H6 family homeobox 1)
- CTNND1 (catenin delta 1)
- IQCC (IQ motif containing C)
- CYP11B2 (cytochrome P450 family 11 subfamily B member 2)
- C2CD5 (C2 calcium dependent domain containing 5)
- PTP4A3 (protein tyrosine phosphatase 4A3)
- ITGB1BP1 (integrin subunit beta 1 binding protein 1)
- ADGRD2 (adhesion G protein-coupled receptor D2)
- NBAS (NBAS subunit of NRZ tethering complex)
- GFUS (GDP-L-fucose synthase)
- NEK7 (NIMA related kinase 7)
- EDEM1 (ER degradation enhancing alpha-mannosidase like protein 1)
- CNPY4 (canopy FGF signaling regulator 4)
- SERPINA5 (serpin family A member 5)
- CD82 (CD82 molecule)
- FAM168B (family with sequence similarity 168 member B)
- S100A4 (S100 calcium binding protein A4)
